Organism: Homo sapiens
Source: Harmonizome dataset Tahoe Therapeutics Tahoe 100M Perturbation Atlas
Set type: drug perturbation
Association: gene-drug perturbation associations by differential expression of gene following drug perturbation
Measurement: gene expression by RNA-seq

Increased expression (100):
- ANKRD33B (ankyrin repeat domain 33B)
- CTNNA2 (catenin alpha 2)
- ISG15 (ISG15 ubiquitin like modifier)
- BACH2 (BACH transcriptional regulator 2)
- NTM (neurotrimin)
- SLC5A3 (solute carrier family 5 member 3)
- RCOR1 (REST corepressor 1)
- AGAP1 (ArfGAP with GTPase domain, ankyrin repeat and PH domain 1)
- ZCCHC7 (zinc finger CCHC-type containing 7)
- ADGRV1 (adhesion G protein-coupled receptor V1)
- MAP4K4 (mitogen-activated protein kinase kinase kinase kinase 4)
- RIGI (RNA sensor RIG-I)
- TTC28 (tetratricopeptide repeat domain 28)
- GALNTL6 (polypeptide N-acetylgalactosaminyltransferase like 6)
- FBXL20 (F-box and leucine rich repeat protein 20)
- COL1A2 (collagen type I alpha 2 chain)
- HERC5 (HECT and RLD domain containing E3 ubiquitin protein ligase 5)
- NR2F1 (nuclear receptor subfamily 2 group F member 1)
- MTCL1 (microtubule crosslinking factor 1)
- NRG1 (neuregulin 1)
- MRPS6 (mitochondrial ribosomal protein S6)
- RPS6KA3 (ribosomal protein S6 kinase A3)
- HSPA5 (heat shock protein family A (Hsp70) member 5)
- BMPR1A (bone morphogenetic protein receptor type 1A)
- HMCN1 (hemicentin 1)
- FNDC3A (fibronectin type III domain containing 3A)
- VPS13B (vacuolar protein sorting 13 homolog B)
- CEP192 (centrosomal protein 192)
- DENND5B (DENN domain containing 5B)
- COL3A1 (collagen type III alpha 1 chain)
- MARS1 (methionyl-tRNA synthetase 1)
- CDH4 (cadherin 4)
- CEP44 (centrosomal protein 44)
- PUM2 (pumilio RNA binding family member 2)
- R3HDM1 (R3H domain containing 1)
- TEX11 (testis expressed 11)
- NBEA (neurobeachin)
- SPECC1L (sperm antigen with calponin homology and coiled-coil domains 1 like)
- SUCLA2 (succinate-CoA ligase ADP-forming subunit beta)
- LARP4B (La ribonucleoprotein 4B)
- UBN2 (ubinuclein 2)
- INTS6 (integrator complex subunit 6)
- TCF7L2 (transcription factor 7 like 2)
- NBEAL1 (neurobeachin like 1)
- ZNF711 (ZFX family zinc finger ZNF711)
- FAM219A (family with sequence similarity 219 member A)
- NEBL (nebulette)
- TARS1 (threonyl-tRNA synthetase 1)
- CDK12 (cyclin dependent kinase 12)
- GRAMD1B (GRAM domain containing 1B)
- ZSWIM5 (zinc finger SWIM-type containing 5)
- EIF2AK2 (eukaryotic translation initiation factor 2 alpha kinase 2)
- CAVIN1 (caveolae associated protein 1)
- SIK2 (salt inducible kinase 2)
- HCN1 (hyperpolarization activated cyclic nucleotide gated potassium channel 1)
- AHNAK (AHNAK nucleoprotein)
- ZNFX1 (zinc finger NFX1-type containing 1)
- HMBOX1 (homeobox containing 1)
- GARRE1 (granule associated Rac and RHOG effector 1)
- SUPT5H (SPT5 homolog, DSIF elongation factor subunit)
- CEP95 (centrosomal protein 95)
- CCDC138 (coiled-coil domain containing 138)
- TAS2R14 (taste 2 receptor member 14)
- DNAH14 (dynein axonemal heavy chain 14)
- MCL1 (MCL1 apoptosis regulator, BCL2 family member)
- PHF3 (PHD finger protein 3)
- IGF2BP3 (insulin like growth factor 2 mRNA binding protein 3)
- TET1 (tet methylcytosine dioxygenase 1)
- H2AC6 (H2A clustered histone 6)
- MAD1L1 (mitotic arrest deficient 1 like 1)
- CTTNBP2NL (CTTNBP2 N-terminal like)
- ASPM (assembly factor for spindle microtubules)
- ARHGEF4 (Rho guanine nucleotide exchange factor 4)
- ANKRD11 (ankyrin repeat domain 11)
- RB1 (RB transcriptional corepressor 1)
- B2M (beta-2-microglobulin)
- IARS1 (isoleucyl-tRNA synthetase 1)
- IP6K1 (inositol hexakisphosphate kinase 1)
- TESK2 (testis associated actin remodelling kinase 2)
- BICD1 (BICD cargo adaptor 1)
- ITSN2 (intersectin 2)
- CAPN7 (calpain 7)
- ATG7 (autophagy related 7)
- TNRC18 (trinucleotide repeat containing 18)
- NAV3 (neuron navigator 3)
- DIP2C (DIP2 acetate--CoA ligase C (putative))
- ANKRD27 (ankyrin repeat domain 27)
- SNX14 (sorting nexin 14)
- SAMD11 (sterile alpha motif domain containing 11)
- APOE (apolipoprotein E)
- PHACTR4 (phosphatase and actin regulator 4)
- WDR33 (WD repeat domain 33)
- LARP1B (La ribonucleoprotein 1B)
- HNRNPK (heterogeneous nuclear ribonucleoprotein K)
- EGLN3 (egl-9 family hypoxia inducible factor 3)
- ZBTB46 (zinc finger and BTB domain containing 46)
- FOXP1 (forkhead box P1)
- VCL (vinculin)
- FOXO3 (forkhead box O3)
- ELOF1 (elongation factor 1)

Decreased expression (100):
VIM, PABPC1, HSP90AB1, HSP90AA1, GAPDH, TSC22D2, HSPD1, HNRNPA2B1, PEG10, DST, COL5A2, POTEF, TMSB10, ITGAV, YBX1, PFN1, CDH6, ZNF292, RPS6, CDH10, ATP5F1B, BMPR2, HSP90B1, ADAM9, PGK1,
MARCKS, KPNB1, TENM3, TPR, RPLP1, EEF2, SEPTIN7, GARS1, COL11A1, RAI1, PRPF40A, IMMP2L, TOP2A, HMGB1, RPL19, MATR3, EMP1, DDX56, HNRNPU, ERBB4, PCBP2, RTN4, RPL36, RPLP0, RPS8,
CCT5, ACTG1, SEMA3A, RPS12, EIF5B, NAP1L1, PA2G4, TRPS1, RPL11, TPM3, RPS4X, ANXA1, PRRC2C, NFAT5, SNX6, DEK, SLC25A5, H2AZ2, CBX3, RPS23, RPLP2, RBMS3, ID2, NUCKS1, SF3B1,
RPS19, NPM1, PTMA, RPS21, RPL23, DSTN, PDIA6, FBL, RAD21, NFKBIA, RBM39, GNAS, HNRNPA1, NIPBL, RB1CC1, VDAC1, HDAC9, TMSB4X, PPP1R12A, PRR16, ATP5F1E, DYNC1I2, TOX, MTF2, NCAM2

Set: Sunitinib_NCI-H661
Sunitinib perturbation in NCI-H661 cell line (Tahoe Therapeutics)
